Organism: Homo sapiens
Source: Enrichr library LINCS L1000 Chem Pert Consensus Sigs
Set type: genes differentially expressed after treatment with a drug or compound
Resource: https://maayanlab.cloud/sigcom-lincs/#/Download

Up-regulated or higher (246):
MEF2C NR2F6 MKI67 ELP5 LY75 MFAP5 DSE HOXC6 ALG6 RWDD1 SLC15A2 NTS OIP5 ESD MAP7 SLIRP GAS1 UBE2C ATP10A RHOC BATF UBE3C POF1B COL11A1 AP1S2
CTBP2 MXRA5 POLE2 MMP9 UBE2E1 NOX1 MAD2L1 ETHE1 DLGAP5 SLC38A1 CDH17 SRC CXCL8 CCNB1 GRAMD2B BAALC IRX5 SDC3 CXCL13 NOTCH3 SLC26A2 CLCA2 FZD6 SEMA3C GMFB
CEMIP CCL21 BIK CAPZA1 SLC43A3 CDK5R1 UBL3 NLRP2 VRK1 LYPLA1 SLC30A1 NEDD4 SLC12A2 FXYD5 SPDEF UPK1B EAF2 COMP SAP30 LMCD1 AXL MYB HEPH MICALL1 GNG12
RPL39L RCN2 WDR41 MXRA7 IL13RA2 TMX1 CASP2 METTL3 NFKBIB LRRC40 AK4 RARRES1 MFAP3L ENY2 HLTF CRIP1 COMMD8 ZDHHC6 SEC61G LGALS3 SFRP4 HACD1 KYNU FST APOC1
NPY ELK3 MPO CNN1 MAB21L2 NNMT REG1A EREG CR2 CNTN1 MXRA8 PIP SLC26A3 LBH TPM2 S100A9 APIP PLAC8 TMEM9B MAP3K4 STK26 NDUFB3 CYCS GALNT7 POLR2K
PIN4 ALDH3B2 RUBCNL TCL1A SERHL2 CSGALNACT1 LCP1 MPHOSPH6 GLIPR1 PARP2 TRA2A DEFA5 SRPX CDC20 ADM CNN3 TGFB1 AMD1 PTGES ZBTB18 PON2 LOX SLC16A1 RCN1 LSM3
HMMR SFRP1 GRAMD1B PLAU ATMIN CKS2 S100B TSPAN13 HNRNPL MT1X S100A8 ACTN4 SEMA5A CYP2J2 B4GALT6 KRT7 MRPL42 TMEM126B HTRA1 LRRC15 REG3A REEP5 PFDN4 DPM1 IL16
ATP10B CDKN3 SERPING1 KRT20 KRT81 CYBB HDGFL3 GPSM2 PSMD10 TCEAL9 RAD51C AP3S1 GPA33 PAN2 ATF1 SHOC2 SPON1 GLS OGT TNC BMI1 ICA1 KCNN4 CXCL12 PXMP2
SPRY2 PPP1R14B ESRP1 AEBP1 HSPE1 SLC20A1 MRPL18 CILP CA2 COL10A1 COXFA4L2 GOLIM4 G3BP1 EPHA3 KHDRBS3 SLC35A3 AIM2 NRN1 GALNT3 ORC2 LAMC1 ADD3 CLEC2B FAM13A MYCL
ZNF532 PFKFB3 PLAT ARGLU1 MLXIP BUB1 FKBP5 PLK1 LILRA4 LSM5 STT3A RRS1 ICAM1 PLS3 CCNA2 EBP FZD7 KCTD5 PLA1A SLC75A1 TXNDC9

Down-regulated or lower (246):
KCNJ15, ICAM2, LYZ, TFF3, CDH5, CPQ, DPYD, TYMP, ATF3, WNT5A, GAS2, NQO1, FRY, QKI, LDB2, VNN1, RFTN1, MAGED2, SLC2A10, ENPP4, GUSB, PLCB1, RUNX1T1, ANXA6, KCNJ8,
G3BP2, ISG15, PAPSS2, KLHDC10, SPATS2, AOX1, CPM, CAND2, RNF130, PITX1, GPX4, GALNT11, SERPINA1, PIKFYVE, ALDH3A2, CD93, ITSN1, FAT4, SCG5, WASL, USP13, MPZL2, SLFN12, PNMA2, PTGER4,
HMG20B, PLTP, BHMT2, RTN2, TCAF1, ABCG1, RHOBTB1, ADAMTS3, PBX3, SRPK2, NFATC3, CNPY3, SULT1A1, ASMTL, ABCA5, RBP4, EMCN, PLXNA2, CES1, A2M, RETREG1, TMEM176B, NFE2L2, FRMD4B, CACNA2D2,
WFDC1, RAPGEF5, CYP27A1, SDC2, WIF1, HTR2B, VWF, DDIT3, LAMP3, KLF11, FGR, GSTT1, ANXA3, CD14, CDK7, ASAP2, ADGRL4, NRCAM, RGCC, EPHX1, LAMB1, ZIC1, MSLN, CLU, TCEA2,
SECTM1, LGALS3BP, KLHL2, SHOX2, PLA2G4A, SLC16A6, TIPARP, RNF167, ADK, ADO, SIX2, ZNF185, RGS3, TEK, TAPBP, HBB, MVP, GREB1, RNF41, IL1RN, ANXA10, WNK1, IL7R, ALDH1A1, ABAT,
FLRT3, NCKAP1L, CD302, GTF2IRD1, SOBP, DYSF, EGFL6, GNAS, STC2, APOL1, BMP6, MYBL1, PDZD2, CARD10, STATH, GNE, HBP1, DHRS3, GNLY, TJP2, ACSL1, PLD3, THEMIS2, ANXA11, GADD45A,
NELL2, IFI27, GABARAPL1, MX1, PRDX2, SLC25A6, CHAC1, RRBP1, PGD, SORBS2, SMARCA1, DOCK4, SLA, SEZ6L2, DIXDC1, MFSD12, TIMELESS, TTN, TLR4, NRP1, SCNN1A, PEG3, TGFA, SPOCK2, EMC3,
PDGFC, WLS, CLTC, KLF2, DDB2, HNMT, TIE1, NEU1, FMOD, TAX1BP3, SLPI, TNFRSF21, DCAF16, FZD2, DNAJB6, RASGRP1, WDR7, ALDH1A2, CFB, CHST15, RHOB, AQP3, DMXL2, LAP3, NADK,
TXNIP, TACSTD2, RNASE1, LGALS1, GDF15, OXR1, GASK1B, PTCH1, SRGN, CDC25B, DLK1, IMPA2, CLIC2, NXN, ANG, NPTX2, C5, CDC14B, PLLP, MGLL, ARHGEF3, CX3CR1, PTPRN2, UCP2, CFI,
RCBTB2, ARPP19, NID1, MFNG, LPCAT1, IFIT1, USP18, BTG2, MECOM, ADAR, SALL1, COLEC12, DEFB1, C5AR1, CAP2, KCNJ2, PALMD, AQP9, S100P, CDKN2A, WIPI1

Set: SA-1472321
